Organism: Homo sapiens
Source: Enrichr library LINCS L1000 Chem Pert
Set type: genes differentially expressed after treatment with a drug or compound
Resource: https://clue.io/

Up-regulated or higher (46):
ACHE APMAP APOE ARHGAP28 ASPH ATP5MJ BATF BZW1 C1QA C1QB CA12 CACNG4 CACNG5 CAV1 CCKBR CCT6A CDC14B CMPK1 CNDP2 DSG2 ECD EP400 EPS8L1 EXOC2 FBXL12
GDF10 GPR176 GTSE1 HLA-DMA HLA-DRA ITCH KCND2 KDM4A KERA LDB3 LILRA6 NABP1 NPR2 PAGR1 PDE4DIP PTPRC SIRT3 STUM TAF4B ZBTB38 ZC3H7B

Down-regulated or lower (39):
DBH, SLC35A1, CAMSAP2, COL4A1, UBR5, NBR1, ZWINT, MAP2K2, EBNA1BP2, CCNH, IL1B, FST, ADRA1A, BTN3A1, ARHGEF7, NCK2, APOBEC3A, MT1G, IDS, CASP3, NRAS, YWHAQ, HOPX, DNAJC24, NCR3,
GSTZ1, PCM1, ARMC7, FEV, MEIS3P1, WASHC4, TRIB1, CLIC4, PRR15L, NPEPL1, MTMR7, COG7, RPA1, AQP1

Set: CPC008 VCAP 6H-BRD-K54687541-10.0
